medrysone-3603
Homo sapiens, Harmonizome dataset CMAP Signatures of Differentially Expressed Genes for Small Molecules

Set type: small molecule perturbation
Association: gene-small molecule associations by differential expression of gene following small molecule perturbation
Measurement: gene expression by microarray

Increased expression (100):
- ABCC3 (ATP binding cassette subfamily C member 3)
- AGTR1 (angiotensin II receptor type 1)
- ANP32CP (acidic nuclear phosphoprotein 32 family member C, pseudogene)
- APBA1 (amyloid beta precursor protein binding family A member 1)
- ASAP3 (ArfGAP with SH3 domain, ankyrin repeat and PH domain 3)
- BCL11A (BCL11 transcription factor A)
- BMP1 (bone morphogenetic protein 1)
- BRF1 (BRF1 general transcription factor IIIB subunit)
- C10orf95 (chromosome 10 open reading frame 95)
- CABP1 (calcium binding protein 1)
- CALB1 (calbindin 1)
- CD300C (CD300c molecule)
- CDON (cell adhesion associated, oncogene regulated)
- CEBPE (CCAAT enhancer binding protein epsilon)
- CFLAR (CASP8 and FADD like apoptosis regulator)
- CRISP2 (cysteine rich secretory protein 2)
- CRLF2 (cytokine receptor like factor 2)
- CRYGD (crystallin gamma D)
- DAPK2 (death associated protein kinase 2)
- DHX34 (DExH-box helicase 34)
- DIAPH2 (diaphanous related formin 2)
- EIF1AY (eukaryotic translation initiation factor 1A Y-linked)
- ENPP1 (ectonucleotide pyrophosphatase/phosphodiesterase 1)
- ESPN (espin)
- EXT1 (exostosin glycosyltransferase 1)
- EYA3 (EYA transcriptional coactivator and phosphatase 3)
- FBLN1 (fibulin 1)
- FGB (fibrinogen beta chain)
- FMO2 (flavin containing dimethylaniline monoxygenase 2)
- FPR1 (formyl peptide receptor 1)
- GAL (galanin and GMAP prepropeptide)
- GPR35 (G protein-coupled receptor 35)
- H6PD (hexose-6-phosphate dehydrogenase/glucose 1-dehydrogenase)
- HIF3A (hypoxia inducible factor 3 subunit alpha)
- HTR3A (5-hydroxytryptamine receptor 3A)
- HYMAI (hydatidiform mole associated and imprinted)
- IGHA1 (immunoglobulin heavy constant alpha 1)
- IL10RA (interleukin 10 receptor subunit alpha)
- INSL4 (insulin like 4)
- ITGAM (integrin subunit alpha M)
- ITIH3 (inter-alpha-trypsin inhibitor heavy chain 3)
- KCNS1 (potassium voltage-gated channel modifier subfamily S member 1)
- KIR2DL5A (killer cell immunoglobulin like receptor, two Ig domains and long cytoplasmic tail 5A)
- LBP (lipopolysaccharide binding protein)
- LDHB (lactate dehydrogenase B)
- LIMD1 (LIM domain containing 1)
- LOC100131532 (uncharacterized LOC100131532)
- LTC4S (leukotriene C4 synthase)
- MAPRE3 (microtubule associated protein RP/EB family member 3)
- MRTFA (myocardin related transcription factor A)
- MYO1A (myosin IA)
- NFATC4 (nuclear factor of activated T cells 4)
- NFKB2 (nuclear factor kappa B subunit 2)
- NPHS1 (NPHS1 adhesion molecule, nephrin)
- NT5M (5',3'-nucleotidase, mitochondrial)
- NUMA1 (nuclear mitotic apparatus protein 1)
- NYX (nyctalopin)
- OLFM1 (olfactomedin 1)
- OMD (osteomodulin)
- OSBPL3 (oxysterol binding protein like 3)
- OSBPL7 (oxysterol binding protein like 7)
- PBXIP1 (PBX homeobox interacting protein 1)
- PCDH1 (protocadherin 1)
- PDAP1 (PDGFA associated protein 1)
- PDE10A (phosphodiesterase 10A)
- PKNOX2 (PBX/knotted 1 homeobox 2)
- PPP1R14D (protein phosphatase 1 regulatory inhibitor subunit 14D)
- PRL (prolactin)
- PSG4 (pregnancy specific beta-1-glycoprotein 4)
- PSORS1C1 (psoriasis susceptibility 1 candidate 1)
- RAB6B (RAB6B, member RAS oncogene family)
- RB1 (RB transcriptional corepressor 1)
- RBBP9 (RB binding protein 9, serine hydrolase)
- REC8 (REC8 meiotic cohesin complex component)
- RHEB (Ras homolog, mTORC1 binding)
- RNF17 (ring finger protein 17)
- SCNN1B (sodium channel epithelial 1 subunit beta)
- SGCD (sarcoglycan delta)
- SGK2 (serum/glucocorticoid regulated kinase 2)
- SIPA1 (signal-induced proliferation-associated 1)
- SNTB1 (syntrophin beta 1)
- SORBS2 (sorbin and SH3 domain containing 2)
- SPDEF (SAM pointed domain containing ETS transcription factor)
- STAT2 (signal transducer and activator of transcription 2)
- SYCE1L (synaptonemal complex central element protein 1 like)
- SYN3 (synapsin III)
- TAGLN3 (transgelin 3)
- TBC1D8 (TBC1 domain family member 8)
- TEF (TEF transcription factor, PAR bZIP family member)
- TEX15 (testis expressed 15, meiosis and synapsis associated)
- TFEC (transcription factor EC)
- THBS1 (thrombospondin 1)
- TMEM259 (transmembrane protein 259)
- TNIK (TRAF2 and NCK interacting kinase)
- TRAPPC9 (trafficking protein particle complex subunit 9)
- TRPC3 (transient receptor potential cation channel subfamily C member 3)
- URB1 (URB1 ribosome biogenesis factor)
- XRCC4 (X-ray repair cross complementing 4)
- YES1 (YES proto-oncogene 1, Src family tyrosine kinase)
- ZNF749 (zinc finger protein 749)

Decreased expression (98):
ACAD10 ADPRM ALG12 ALKBH4 ARRB1 B3GNT3 CCP110 CEP85 CHST10 CISH CLK1 COLGALT1 CTDP1 CYP26A1 DDX54 DFFB DIXDC1 DOK1 EHBP1L1 EPHA2 ERN2 FBXO31 FGD1 FKBP10 FOXC1
GLCE GLDC GSTCD GUSBP3 HDAC7 HOXA4 HOXC10 IPPK IRF2BP1 IRF7 JHY KLF3 KLRG1 LAS1L LMCD1 LRP3 MBNL3 MDM4 MED9 MOB3B MRPS18C MUL1 MUM1 NHERF2 NLRX1
NPIPB15 NPIPB3 NUP62CL ONECUT2 OR1D2 PADI1 PCDHA6 PIGL PITX2 PLEKHA2 PMCH PPP6R3 PROS1 PRRG4 RAI2 RNF125 RPAIN RPAP2 RPGR RPH3A RPL13P5 SLC25A40 SLC35F5 SLC5A5 SLIT2
SYT17 THNSL1 TMEM242 TMEM53 TOP6BL TPTE TRAIP TRIM52 TRMT2A TUBGCP5 USP27X VASH2 VIPR1 WDCP ZBTB6 ZNF136 ZNF204P ZNF248 ZNF276 ZNF41 ZNF606 ZNF611 ZNF721
